# tardbp 19910924 hek293e lof human gpl570 gds3730 (part 1 of 2)

Organism: Homo sapiens
Source: Enrichr library TF-LOF Expression from GEO
Set type: genes differentially expressed after knockdown, knockout, mutation or overexpression of the named gene
Resource: http://www.ncbi.nlm.nih.gov/geo/

Up-regulated or higher (5398):
PXYLP1, VOPP1, PDS5B, RNF185, TMEM9, CSPP1, RBM47, NM_024735, ACER3, KIAA0930, ERBB3, SYNRG, PPIA, RTN1, ARHGEF26, C17orf100, MED8, GNG5, TNIP2, SUMO2, AI814116, TMEM109, NUMB, LOC100130837, SH3BGRL3,
CLPB, SSR3, RAB21, C19orf53, DCAF17, MRPL54, PBDC1, UXT, SSBP4, AW300953, NMT2, NUP58, POFUT4, BG025371, DOCK5, SHISA3, NPHP3, TUG1, TMEM86B, MCRIP1, CTBP2, DRG1, ZMYND19, MPDU1, PKN2,
CPLX1, SNCA, WNT5A, HMGN2, NUDT10, NASP, ZNF638, IDH1, ARL16, COPS5, RBCK1, TULP4, NTN4, PDIA5, HOXB2, TOB1-AS1, GON7, GGCX, KDSR, COA8, CETN3, IFNAR2, CDRT4, USP18, MED6,
HOXB3, SOX6, POMP, AP2M1, RAB18, SAFB2, AW294604, CHCHD3, PIERCE2, DPY19L2P2, MAF, ARIH2, GK5, FTH1, MED16, INTS7, KPNA4, FRS2, PDCD2, RABGAP1L, CD70, EXTL2, CTNNBL1, SUDS3, SCML1,
FLJ38717, LOC100506676, KBTBD2, SNAI2, CEP76, ZNF177, ENDOD1, RNF7, BBS7, ASAP1, ZNF787, PIGM, BCLAF3, SYNGR1, TAMM41, C10orf95, AP3S2, PARD6G-AS1, ITFG1, NAXD, PIK3R3, ANXA2P2, GOLGA6L9, EBP, CMC2,
CHCHD6, YRDC, FEM1B, AA576959, AI916560, C11orf58, EPHA8, THADA, FTL, NALF1, YJU2, IBA57, POLD1, MIR21, WAPL, IGF2BP1, TECR, MRS2, CDK13, ZNF711, BF246603, HEATR1, PMS2P6, USP28, MRPL42,
ADARB1, MTMR1, AA033699, COPS8, TAX1BP1, SF3B4, SERF1B, ATP6V1D, MRPS24, PTPRJ, HYCC1, HOOK3, MSTO2P, CEP57L1, THOC1, TSLIG2, C3orf38, MRPL14, AA687479, PDCD4-AS1, TMEM267, EIF4E2, BF197274, MOB1A, CHD9,
DLAT, NUTF2, USP38, GTSE1, PTHLH, SMPDL3A, PRPF38B, DAPK1, ZNF576, CDCA7L, LINC00339, COXFA4, AI743753, GUCY1A2, LOC100507547, INTS12, SPATA6, C11orf68, TAB3, PHF21A, BOLA3, EXD2, TMEM150C, LMAN2L, LIX1L,
VPS13C, FKBP4, NFYB, RPL23AP7, STK17A, MTAP, PTK2, FGD5-AS1, UBE2D4, DARS1, SULT1C2, KIF21A, MOB3B, MELTF, BE672659, HBQ1, MIS18A, MTUS2, CHPT1, ATP1B1, PFKFB2, SFSWAP, LRRC58, ZNF814, EFNA5,
KMT2E, CUL4A, QPRT, ARHGEF18, RRM1, OTUD7B, DAXX, UNC5A, MRAS, TMEM258, PIK3AP1, RSBN1L, ERO1A, BE865517, PPP1R15B, AI694129, USF3, HDAC1, HSPA9, MPG, APOE, SNAP25, KLHL42, BF508153, CFL1,
H97567, FSTL1, CDCA5, DCAF7, CCDC167, PABPC4, PHF20L1, RBM22, NPAT, TMBIM6, PDLIM3, CISD3, ABCA5, FADS1, ZFTA, LOC100132884, CLIP1, SPATS2, JRKL, CENPH, FBXO28, NANOS1, TIPRL, LOC374443, PFDN2,
241799_X_AT, TMEM42, H2BC5, AI816849, H23551, XPO1, TSLIG1, NETO2, AI692696, FBXL17, PPP4R3B, GEMIN8, LOC441124, SNRPD1, COQ7, EXOC8, NR2F2, CLK2, VPS26B, PSMA3-AS1, TIFA, LOC727751, HAUS4, CDADC1, ERF,
REV1, CELSR3, BEX1, CORO2A, CYP51A1, CSNK1G2, LOC728705, GPX4, RAP1GDS1, MAP3K13, USP53, AW292751, COL27A1, AW015517, SPDYE1, ZNF658, GTF2E2, GALT, ERCC1, ST20, WRAP53, ENDOV, ADAMTS3, FBXO30, VGLL4,
ANKRD13C, TRA2B, BE670974, SGPP2, CCDC15, PAN2, AW820262, AP1M2, MLEC, AI219891, RNF144A, ZC3H12C, GLT8D1, USP6NL, ITPK1, SYT13, NR1H3, PTENP1, TINF2, TKFC, BF514096, UBE3C, SNX30, TRMT13, TTYH2,
GDE1, KMT5A, SNAPC3, ZNF383, MFAP3L, COL6A2, 230742_AT, LIG1, 240000_AT, RBMS3, QRICH1, TRIM16L, RBM39, BF509796, PKD1P1, FEZ1, NGDN, NCSTN, PABPC4L, IFT81, POLR2K, ZNF853, SEC22C, TACO1, CNTN1,
H3-3B, CHN1, ARID1A, PRKAA2, H40696, SYNGR3, LRCH2, TKTL1, LOC100509550, PLXND1, U2SURP, MED10, CSNK1E, PPM1B, METTL17, MRPS16, PSIP1, PCNP, LINC02076, SUPT20H, RAB11FIP2, ZCCHC10, MYO5B, FGFR2, ITGAE,
GPHRA, ZCCHC3, DIDO1, TRIB2, FBXL14, CLDN15, ATP5ME, GYS1, LMLN, RAB1A, AK024108, FXN, KIF5C, TOB1, MORF4, AUNIP, MGME1, METTL3, KNSTRN, GTF3C4, TTC28, NPTX2, PCIF1, NSUN3, CNPY3,
CALR, BF063821, KITLG, RRM2, MGC12916, TOB2, TERF1, PROS1, MKNK2, RDH10, TCEAL9, IMPDH2, ERLIN2, CINP, LDHC, ANTXR1, AW970112, TMEM11, HOXA7, CMC1, SDE2, CITED1, ETNPPL, RHEB, LY6G5B,
CDK6, BICDL1, MSRB2, TRAPPC2L, HNRNPU, BF970431, AI806586, ARL1, BE463930, LINC00623, ACACA, AW135003, CCDC90B, RBM14, RPS6KA6, GEMIN7, ZNF25, DDX11, MTRES1, MICALL1, FNIP2, MSRB3, USP30, KREMEN1, ATG5,
TBC1D32, VPS45, FAM171A1, PEBP1, DCAF1, ZDHHC17, MAP1B, RAB4A, JPT1, RPS6KL1, HMGCS1, GSK3B, ADD3, CCDC127, UBL5, CPXM1, HERC2P9, ATG16L2, SEPHS1, PIK3C2A, FLJ20444, BE466160, TAF7, METAP1D, ACTA2,
FNDC1, SLC25A33, CSTB, BICD2, ZNF71, PLSCR1, TRAM1L1, ZNF341, DACH2, SNRPD2, PCSK6, CEBPG, HDLBP, KCTD10, CDR2L, C2orf76, PDS5A, AI384076, TMEM128, PCDH17, LOC100129502, AL133627, OVOS2P, ZC3HAV1L, EGLN1,
RAP2C, CCDC91, SERAC1, SGCB, TNFRSF12A, PPP1R3E, TNFRSF11A, KIAA0232, BPNT2, SMAD5, ZBTB47, NOD1, LOC100131015, GEN1, LOC284023, GAA, NOM1, AI146812, ZDHHC12, PNISR, LOC100147773, YIPF2, FEN1, GCHFR, RNF38,
PSTPIP2, ZCCHC12, SENP1, PLAGL1, XRN2, LOC100506922, PPP2CA, AI806583, RANBP17, AP1G2, PCBP2, PRKD2, RAB3IP, ARHGEF3, AW105010, RABEPK, ZNF571, ZGRF1, RANGAP1, USP15, KRTDAP, CDC5L, CCBE1, PPM1D, ZBTB25,
PHF14, CD99L2, RRAS2, LRR1, ZNF227, CRLS1, RBMS1, LOC654342, COX11, ARID3B, FOXRED2, AI344332, GADD45GIP1, SRD5A1, EBF4, THUMPD1, G2E3, RUNDC3A, BE502902, TEX9, DNAAF3, 243671_AT, ECSIT, PAN3-AS1, EIF1B,
AFDN-DT, GPD1L, FAHD1, PIGS, COX20, GALNT3, SNRNP48, RB1, MAN1A1, IARS2, CGGBP1, SNRPF, GPS1, WIPF2, POLR2D, VPS50, PHKG2, ZNF436, EID1, HIF1AN, MCRIP2, TBC1D20, AGAP3, ELP5, TIMM23,
BOLA2B, MECR, NHERF1, UBE2D2, GOT2, ISG20L2, CABP1, ZXDB, DOCK4, MERTK, CCDC3, EDNRA, NCBP1, CHMP4A, PPIL6, ITGB8, EIF2AK2, ELF4, LAMP1, KLHL5, LOC646509, ERI2, HSPA8, TSC22D3, CMTM8,
INTS11, OTULIN, CDC25C, TDP1, SLC25A43, PDPR, LOC100134822, ZNF589, STK36, LOC643837, AI445833, SERP1, NKX3-2, DHCR24, BCL2L12, LOC100507636, VARS1, UBAP2L, WDR77, ZFR, UBA2, ROMO1, VEGFA, DDX23, CDPF1,
DENR, METTL25B, SCP2, WDR53, ANKRD18A, MFSD6, ANXA4, NSG1, VWDE, NDUFA12, NDUFC2, AW975051, WIPF3, LOC100505761, RNF145, AKR1B1, TMEM67, PPM1A, CEP78, TEAD4, RYBP, NDUFA3, ARPC2, LOC400464, NID2,
BAG3, MLX, BE672045, ATXN2, FAXC, ZNF654, METTL23, 235716_AT, DPP9, RPL7L1, AFF4, BAG4, IGFBPL1, POLR1F, TMX3, TPCN2, USE1, METTL13, PRKACB, EEF2K, BOC, LRRC59, RNH1, ASAP2, PYM1,
DOCK9, CNKSR3, AW615274, SLC25A36, DENND2B, MTCL3, TM9SF3, ZNF180, EPB41L4A, SNHG7, SEPTIN10, AW195610, SCD5, PODXL, HNRNPC, MIR17HG, LMBR1, ICAM4, FLJ37201, 242024_AT, TSEN54, LINC00537, TYSND1, KIF20A, FRMD6,
ATG14, PJVK, CRTAP, RSBN1, UTRN, 228478_AT, MAP2K1, CAPNS1, AF070618, NT5C3B, RBBP7, TCEA2, UROD, GPR180, RAD18, TARBP1, NCAPH, SNN, NOP9, HSD17B12, QRSL1, AU145293, LOC729970, NDUFB3, ELOVL7,
TMEM106C, ODF2, CYP2J2, PDE3B, LINS1, GABPB1-IT1, FIG4, PLEKHA1, ZNF423, H2AZ2, SNX9, IL17RA, RPL34, COMT, OARD1, ANAPC11, SOX2, 1555846_A_AT, ARID1B, GAB1, PYGL, LOC389834, TELO2, BNIP3L, SYTL2,
DCAF10, GMEB1, REEP6, SELENOW, NPEPPS, THAP11, MTERF4, AK1, UGP2, EXOSC5, CCN1, STC2, COASY, NIT1, POLR2I, FOSL2, LOC100131564, TRNP1, GABRD, TERT, GNA11, HYOU1, DONSON, PPFIBP2, USP51,
COQ10A, TFPI, UBE2A, HAGHL, GGPS1, C2CD5, HDIP1, TPK1, NTMT1, CABYR, AFAP1L1, MAPK6, DHX35, BG026159, PEDS1-UBE2V1, ITM2C, 236113_AT, ZNF607, TBC1D8, EDEM1, FBXL3, PCED1A, KRR1, TDRD7, RNF175,
CCDC59, ELP6, FOXJ3, ARHGAP29, CASK, INO80E, UBXN2A, ZDHHC18, TPP2, MRPS12, TCFL5, CXorf38, AL043897, SNX5, TUBB3, ST7, 229329_S_AT, EOLA2, SFXN1, BCAS3, TMA16, LOC100506123, EVC, LARS2, 213650_AT,
BEX3, PTGR1, PPP6C, MRPL52, UBAP2, S100A10, TMEM41A, ZNF573, NDUFS7, SUB1, ZDHHC6, RRP7BP, ATP1B3, PEX7, PDE8B, TRAIP, AA748520, SLC20A1, ASXL1, NUDC, PGBD5, AW978721, OAZ2, CCDC18, DPYSL3,
CYBRD1, USP8, LTBP3, AV700849, SENP7, EPN2, PGAM1, MRPL35, XPNPEP3, SLC7A3, TRAF3IP2-AS1, MON2, MBTPS2, GLRX5, AI978754, ZNF789, N21475, GPR137C, FKBPL, CDAN1, BOP1, SKIC3, GNA13, COBLL1, LYRM9,
FDXACB1, SYT14, 242490_AT, ARNT2, TAFAZZIN, GLB1L3, AK024921, MID2, SNX2, UBE2W, ZNF862, TIGD5, FBXO4, SLC30A1, AK021807, BF448159, WRNIP1, GPRASP1, MAPK14, GPR85, HAUS6, PEX16, ABCC10, GMPPA, PHACTR2,
SETP4, DSG2, TMEM126B, CYC1, ATP1A1-AS1, MEX3D, DIAPH1, SMC1A, UNC50, GART, MARCHF6, LRP8, IFT20, LOC283683, 241242_AT, VLDLR, ABCG1, DDX55, AP3B1, RNPC3, SCAMP1, ARL6IP4, PACC1, DNAJC19, RUFY2,
MDH1, RNF182, MSH6, CPSF1, MAP3K5, BMPR1B, CAP2, SLC7A8, WBP11, NRIP3, LOC389831, NUDT11, XPR1, DDB2, GAPDHP62, FA2H, LYPLA2P1, SC5D, PIGL, LOC401317, RAB3B, SNX27, MRFAP1L1, AIG1, SELENOK,
SH2B1, BF516341, LOC100506963, KLHL7, ATE1, AV763524, PRDX4, SLC38A10, DSC3, DOP1A, CCNL2, AI286239, SMUG1, APAF1, PPP1R1C, ABCD3, GNG4, NPC1, T79942, SVBP, MAP3K3, MYCL, CHM, W02209, RASA4,
AL040360, GTF3C3, HPS3, TMEM167A, RNASEH1, R61857, FRAT2, PTPMT1, PPP1R14C, SYVN1, CDC42, RTF1, ELAVL2, AL050136, NT5DC2, GRK3, BCR, VPS37C, AP1S1, AI810632, MTR, SMARCC1, ZNF503-AS2, AI926924, RAB7A,
PHF3, PIM3, SREK1, CREB3L4, GALK2, PELI3, FAM135A, ALDH8A1, CIAO2A, GPX8, AI742901, LYSMD1, LACTB, RLIM, PDCD5, ZNF432, ZBTB21, AI431345, ZBTB44, RFNG, AEN, BF223464, TSLP, PIAS4, STX17,
NHLRC3, AARS2, AI754928, AI357639, VAMP4, AI452738, SFMBT1, 240020_AT, R3HDM4, RFLNB, APOC1, LAMP3, RFESD, LOC100131067, IFT88, ANKRD54, TARS2, FBXO8, SPATA7, RNF125, POLRMT, TK1, CACNB2, NDUFA2, AW975512,
DLC1, C8orf33, EIF3B, CASC3, XIAP, UBE2L6, ZNF512B, CSNK1D, CCDC137, SEC22B, SURF4, ZYG11B, CEP295, APLF, NFYA, CAV2, BACC1, RC3H2, H1-0, DUBR, UFD1, CDC23, VMA12, C5orf34, LOC399491,
BRD8, NUP210, SPINT2, GSR, SIRAL2, TENT2, AW131450, BBIP1, ETNK1, RBBP9, PRP4K, EXOSC7, PTRHD1, RBM26-AS1, POLA2, PPP1R18, MIGA1, LOC100272217, NAP1L3, PHIP, LASP1, BRAF, RNGTT, JAM3, STAG3L4,
CNP, GEMIN6, PDE7A, LOC100287572, INPP5A, LAMA5, MAPKAPK5-AS1, 236310_AT, GOLGA8H, TLCD4, KXD1, PPOX, AI128388, DGCR5, CNOT7, C4orf46, RRAGD, CPPED1, EXOC6B, FXR2, MBD2, AI241501, ISCA2, RNF115, GUF1,
HNRNPDL, MT1G, RNF216, ETFDH, TIMM8A, LOC100134361, GLCE, IST1, SULF1, MRPL45, NF2, FBXL4, PLOD3, ATP8B2, SUPV3L1, CT45A2, HEATR3, FMC1, AI939363, FAM120C, HOOK1, CISD1, RUVBL2, BG478726, IFT70B,
STK3, BPTF, ZNF846, PIK3CB, GET3, ABHD17A, CD59, ATOX1, NSMCE4A, ZSWIM7, AW969265, LMCD1, LNPK, TSFM, ELF2, CRIP3, CHP1, ZNF664, RASA1, MIMS1, C1GALT1, TUBB4B, JADE3, PAPOLG, NRAS,
ATP5F1E, POLR3GL, PSMD9, RBBP6, C12orf75, FOXL2, PAK1, ITGB5, CDS1, CUX1, BE222109, RITA1, UBXN6, SLC39A3, FLI1, TNFRSF21, MED25, FHL1, POLR1C, FAM95A, MTCH1, RAB23, BF055144, PKNOX1, C8orf44,
NME1, ATMIN, 238098_AT, TOMM5, KIF15, AI091432, SENP5, RAF1, AI459554, UQCRFS1, ZNF703, RAC1, SH3RF1, ELP1, PARM1, N29877, LOC541471, EIF2B1, RAD50, TMEM181, DCBLD2, H17981, MED19, SLIRP, ZFP90,
ZBTB43, NUDCD2, CACNB4, LRPPRC, PDIA3, MYLIP, FNIP1, MGC2752, C18orf32, ARHGEF11, CHMP7, BROX, SFXN4, ANKRD39, PKIA, GABPA, AGTRAP, ATP5MJ, AI631888, KRABD4, BTBD1, CRIM1, RNF170, PHF2, RPGRIP1L,
ACCS, DESI2, NUDCD1, RETSAT, BAIAP2L1, ORC3, MIR101-1, AIDA, EGLN3, COMMD1, CNOT10, ATP5MG, TRMT1, SLAIN2, ECHDC2, LOC642236, UBA52, COQ2, CTNNA1, ZNF518B, TMX2, IFI30, MTARC1, BC002811, PRKAR1A,
NUP107, RBM7, LINC02249, 243646_AT, COPZ1, PRRC1, DAD1, N54506, SLC61A1, BABAM2, ZNF280B, SSU72, CCDC121, STOML2, ELOF1, MGLL, BE535717, ZNF514, LARP4, LONRF2, NR3C2, WWC1, ANAPC1, IMP3, SCLT1,
QARS, MAP4K5, WDR59, TCERG1, MACROH2A1, NARS2, DDX39A, MEX3C, TTF1, SERPINI1, ZNF45, TXNDC12, RAB2A, KIF3C, PDCD2L, VDAC1, DIRAS3, ACBD5, AI457965, EBF2, MICB, CCDC186, RWDD4, DCP1B, MLH3,
GJC1, DPY19L4, CRELD2, RNF135, ACACB, SLC25A40, SLC25A12, MTFR2, NEDD4, SF3B5, EMC4, GCNT1, SENP3, ZC3H13, WWC2, NUDT4B, LONP2, SYBU, ARNT, BG704082, ATP2A2, EID2B, TNRC6A, AHRR, CYP39A1,
TFCP2, DANCR, USP14, SPATA2, SLC6A15, SLC27A3, MON1B, PRMT2, BLTP1, ING3, DVL3, ZNF710, MTF1, MAP1LC3B, PNKD, CENPI, MRPL3, PLGLB2, UQCC5, FAM110C, WBP1L, AI284051, ZFP37, 236197_AT, BMP2K,
NAV2, SLTM, RBM25, DEF8, RPRD2, ALKAL2, ATP5F1B, CDC7, ZSCAN25, MAP7D1, MRPL36, PBLD, PPTC7, OTULINL, MUM1, CBX6, POLB, PTCD2, FOXN3, TXLNA, GALNT2, LOC100506994, AI638063, ECE2, COTL1,
USO1, CBFB, CTDSP2, SPRYD7, TPD52L1, DERL1, SLC4A7, SEM1, AF078844, TCOF1, WASHC3, ZNF385B, ARHGEF40, DDX25, SLC60A2, SH3BP5, HAUS3, HNRNPH3, NES, SPIDR, GAS2L3, LOC100506233, MBTPS1, TCAIM, S100A13,
MRPL19, PRR14, IFT74, BZW2, TMEM39A, TARS3, TMEM161B-DT, TMEM183BP, PAWR, ARPP19, SEC22A, ZNF709, SLC24A1, PNO1, EME1, SMC6, ZNF326, 235662_AT, KEAP1, ACAD11, PHC2, FAM229B, TOMM6, UBALD2, ZNF740,
FAM20B, IL10RB, ERBIN, W18186, AA928542, PRELID1, MSTO1, MAPKAPK3, SRSF7, NAA38, PTPRD, TTN-AS1, SEC23B, SLC67A2, NEDD8, CALCOCO1, WDR1, NBN, FCRLB, KLHL2, SPRING1, ANKRD19P, ABHD6, AI253196, CORO1C,
FDX1, FOXP2, U2AF1, SOCS2, UCKL1, DGAT2, MYL12B, LCLAT1, HS3ST3A1, FAM117A, AI424872, LIN28B, RADX, TCF3, ADAM19, LOC729570, SPA17, RAD17, GPN1, SFT2D3, UBE2R2, CENPE, SS18L2, SDC2, ANP32E,
TYMSOS, MRPL41, PHLDB2, VIPAS39, ATXN7L3B, WWOX, N4BP2L2, AI417657, MYO10, EXOSC4, KIFC2, C22orf46P, MFSD12, INTS13, RNPS1, OPA1, RPL37, RBMXL1, POGLUT3, MTMR12, RWDD2B, MDM2, ZNF764, EARS2, PSMB4,
CISD2, AA811657, MAU2, TRUB1, DMKN, TMPO-AS1, DAZAP2, AI962779, PSMD2, NCS1, AA648506, CCDC8, TAX1BP3, PPARGC1B, BF969544, POLR2L, SPACA9, SRRD, CCNJ, WDR5, FBLIM1, IMP4, RRP1B, SLK, AW138775,
LOC100287515, AW376955, STX16, LAPTM4B, ATG12, PTGES2, UQCC3, LYSMD4, ITSN1, YKT6, PTPRO, KHNYN, HDDC2, EMSY, DBI, LOC100506831, DHX15, MBD4, NR2F6, COQ6, BE897518, TMEM117, MTCH2, PDCD4, LOC100287411,
CNFN, POLR2E, 242434_AT, DYNLT3, 1554007_AT, SECISBP2, LRIG1, ITGA1, TOP1MT, SF3B6, NSDHL, BE502264, FOXN4, BRD7, SNX3, CTNS, ENOSF1, TTC39C, RCAN2, SF3B3, APPBP2, DPYSL5, LOC100049716, LAMP2, GID8,
ESCO1, CCDC25, RAP2A, SLMAP, HEY2, SERINC4, AP1S3, BE886288, GRK5, NUP50, SLC12A2-DT, TMEM64, PHTF2, SLC25A6, HS2ST1, ENSA, CRMP1, SMARCA4, PICALM, DIS3, GCFC2, CSGALNACT2, CTDSPL2, UTP14C, CCP110,
RIPK2, SIN3A, RNF130, NUAK1, GM2A, WARS2, PRDM5, ENOPH1, GCH1, AK026807, MACROD1, SHROOM1, OSR2, PRELID3B, POLR1HASP, KIZ, ORMDL1, AW274240, DPCD, MAFK, RTN4, FEM1A, ENAH, ENOX2, NF1,
ZNF598, SH3BP2, POLR2J4, ZNF585A, CAMK2D, UBE2QL1, OSTM1, LSM12, PEDS1, MRPL34, ACTR2, SMARCE1, 241798_AT, TRAPPC1, USP12, CORO1B, MTA3, FAM219B, CSNK2A2, ZNF286A, CARMIL2, ZSCAN12, ITCH, MRPL4, MYO5A,
NSUN2, GNAS, VMA21, ST6GAL1, BUB3, VRK3, CYP1B1, DZIP1, CSNK1G3, 238228_AT, TYW2, XRN1, CMSS1, TIAM1, C3orf80, DSN1, SAE1, CHCHD1, NIT2, SMARCAD1, GALNT12, CRYGD, KAT14, PTP4A1, TNC,
SS18, PTDSS2, DNAJC24, TAGLN2, LNPEP, ATP1A1, H2AC25, SPATA2L, MT1X, HIGD1A, PITX1, UBE2G1, ZNF697, AA227879, KDM4C, GSAP, AI080614, TRIM65, VAMP7, CEP72, CELF3, HEATR5B, TMEM230, NFRKB, 236170_X_AT,
PSKH1, ATG10, TADA2B, TANGO6, ARHGAP24, POLE3, SPRED1, POLR1H, JCAD, SNU13, ENPP1, MSX1, CDC16, KCMF1, KCNQ2, PAPOLA, EMC7, NET1, FGF7P3, PALLD, CDK2, SCAPER, HTATIP2, SLC27A5, AASDH,
TOX3, LZTS2, FYTTD1, RIMS2, CPSF3, AI915566, SMIM10L2B, OTUD5, AHCTF1, SLC2A13, RXRB, ROBO2, BSPRY, WDR41, CCDC14, ACSL6, COX6B1, VAMP1, MRPL21, NPIPA1, SYF2, MGAT5, AA156240, NDC80, CYCS,
B4GALT5, MYL6, SLC35D1, FLVCR1, IFITM2, LRRC8B, DYNC1LI1, PHYHIPL, ATG7, IFT27, MRPL51, ZMAT2, RGS5, LOC100506966, LBR, 216583_X_AT, 243910_X_AT, LYAR, DENND5B, MPHOSPH9, OLA1, SP8, ANGEL1, SMPD3, RMND1,
TCEANC2, GDI2, ELP4, RNF4, BRD1, AI674685, 242787_AT, LOC100505738, AV705803, KRIT1, RNF187, ME2, POGLUT1, ST6GALNAC3, 242245_AT, ANTXR2, FAN1, FIRRM, FAABTP, AI682088, NAPG, TMEM65, PDSS1, FBXO3, MEIS2,
PRRX1, BLOC1S6, BCCIP, TAF11, TMCC1, SULF2, LAMTOR4, ITGA4, LRRFIP2, EXOC3-AS1, NDE1, CLDN12, TIMM50, CLASP2, TAS2R14, COMMD10, AGGF1, TRRAP, PAAF1, PRDX1, NTS, NAPA, PLEKHG2, GOLGA8B, TRPC1,
AA973551, C14orf119, BE892293, MED28, SDHAP2, HIPK3, BE735175, USP25, PDE4DIP, KYAT1, CCDC124, ZHX1, MEIOC, AP4E1, MXD1, DYNC2LI1, R63578, SLC35F6, HOXC6, C19orf12, COL2A1, SH3BGRL, LOC646762, ASPM, PPCDC,
DEPDC1, ENGASE, CHID1, CDKN2B, NMD3, TMT1A, ZNF630, AMZ2P1, DCAF12, ELOVL4, TNS3, FEZ2, APOOL, ZNF224, SMAD1, GNG2, STMP1, COG5, STK25, UQCC4, KANSL1L, MAP3K7, SPINK2, LAMC1, HDHD5,
AIF1L, NEIL3, OGFRL1, AURKB, FBXL15, ZBED5, COG7, SLBP, APMAP, HSDL2, H78106, ANKRD6, AI220427, AA780295, AV712413, 242691_AT, PDLIM5, PMS2CL, SKA2, EXT2, LOC100505937, 229907_AT, TAF8, 242749_AT, PROSER2,
MTM1, NT5DC3, GULP1, GTPBP2, ACBD6, MTARC2, GNS, SNX10, LGALSL, NFAT5, EIF1AD, AI803010, BACH2, ZNF107, ALKBH2, DNAJB1, ERGIC1, RPGR, DLD, AA343057, DPY30, DENND4A, ASAH1, PUDP, WDR35,
TFCP2L1, TXNL4A, AW850555, MED18, SNX6, BCL2L11, BF801735, CDKN3, CYB5B, FITM2, POLR3G, DFFB, RHOB, FAM21D, GGA2, RAP1A, SDF2L1, AA947873, TUSC1, TRAPPC3, TWIST2, MCUR1, LSM10, ZBTB41, ATP6V1A,
ZNF75A, MFSD2A, IQGAP1, UPK1B, EPB41L5, HNRNPK, SNHG17, FOXF1, NDUFAF6, MTO1, PCLO, SUMO1, SEMA4F, DNAAF9, CDK3, TMEM50A, SSBP2, LEPROT, TMEM208, CLN8, PNKP, TFDP2, ZMYM5, EDRF1, ALG3,
AA688152, TMEM50B, MAN2A1, SAMM50, MAVS, APBA2, CREM, SLC30A4, TAP2, KPNA1, SLC35E2B, RER1, ACTN1, USP9X, SEC24A, CPNE8, IQCK, ASPNAT, ZFYVE21, ZNF12, AA632758, EPS15, ZNF266, ZDHHC11, ZNF780A,
AASS, NCAPG, ZNF561, BF057073, DNAJA2, BE645154, SMIM11, NDUFB8, ZKSCAN1, AK022112, ELK1, KIAA1671, UPF3A, AI093572, TRAM2-AS1, ZNF592, RNF10, UACA, EXOC5, NOP2, DENND1A, CYB561A3, SCD, BF691045, ACTR1B,
TMEM147, ZNF10, AV700050, SLC25A23, LINC01000, MKNK1, PPID, AA861608, EP400, RTN4IP1, CDCA7, POLI, NUDT19, REST, RBX1, C1orf52, TRAP1, COL6A1, AW665321, PDHA1, P3H1, EXT1, AI675336, RUFY3, C6orf62,
BF841212, ORAI3, NUS1P3, PRICKLE1, BABAM1, DCUN1D2, IER3IP1, SCNM1, ZCCHC17, TMED1, HLA-DRB4, EIF5B, HBS1L, USP31, XPO5, GNAL, DXO, ARPC1B, NUP93, AA804585, NUP62, CACNA2D1, COL4A6, PIEZO1, FBRSL1,
EOLA1, ATP11B, RGL2, VKORC1L1, RMND5A, NANP, ZNF776, SGK1, ATAD3B, ZNF713, PCBP1, DDX10, CAMSAP1, PPP1R13B, ACYP1, 214110_S_AT, SLC25A39, MRPS25, SLC9B2, FAM85A, DIABLO, EHBP1, KRT18, MAP2K2, CELSR1,
MPI, GNPNAT1, NR2F1-AS1, NEK1, UAP1, AMN1, PLAAT3, 242270_AT, GPR107, GPATCH11, DERL2, COX15, LOC150381, PPP2R3B, MORF4L1, R30930, SCARF2, GMPPB, SORBS2, DOHH, ABTB2, AI701798, CCDC183, HSPB1, AKT1S1,
LPP, KLHL3, ANKRD16, UBQLN1, OSGEPL1, CPS1, UBQLN4, TFAM, HDGF, TMUB1, ATP5F1D, TSPO, MORN2, DNAJC8, FBXL5, UNC119B, COX10, CHMP5, TMED3, CWF19L2, RETREG2, CNOT2, LOC100216479, EXOC7, TRMT1L,
HNRNPD, TBCD, FAM89A, ACAD10, PHF10, CLEC11A, SMO, ZNF606, AI820891, KPNA5, PIP4K2C, HK2, TUBB2B, SAP30BP, HOXC9, HLA-DMA, DDX18, CHML, RNF181, PPP1R3D, PRSS23, FLJ31958, FKBP5, LAS1L, AP4B1,
MAP3K20, EMC6, MOCS2, MTHFD2L, PRDM15, MCOLN3, LYRM2, ARL6IP6, RPP25, PALS1, EPB41L4A-AS1, LOC100287497, TSPAN31, METTL5, HEATR6, ZC3H6, MAGED2, DDX5, AW978811, TMED10, CEP85, HCG18, CAPZB, RPP14, TRAF3IP3,
CTU2, TCTN1, RFX7, NHP2, ATG2A, C14orf132, CHIC2, FAF1, RPL13, TSHZ2, RALGAPA1, THRAP3, MTG2, AA883831, DPYSL2, LOC100506819, NQO2, GID4, CCZ1B, PSME2, PPP2R3A, GRPEL1, STX4, ENO1, PRKD3,
AK022040, COBL, RALGAPB, MATK, SIGIRR, LOXL2, WDR27, EPAS1, SEC24C, CASP3, EXOSC3, TRIM5, TSEN15, LOC728819, SLITRK5, AI023320, ALG9, MIR9-3HG, PNPO, GUCD1, MTPAP, NPIPB3, OBSL1, DELE1, FBLN1,
EML4, ERICH1, CCDC80, MFN1, SLC44A1, AI831470, C18orf54, ZWINT, AGAP10P, LARP1B, AP3D1, MT1HL1, ZNF148, NFIC, PBK, RIMS4, NCBP3, TNNT1, CREB3L2, SVIP, ABR, SLC35F1, EXOSC10, GMCL1, LPGAT1,
PITPNB, COX7A2L, TMEM41B, UBTF, BF446616, SETX, OXCT1, ABCB10, SRP14, NUP62CL, GXYLT1, ZC3H8, ING5, ZBTB46, 236794_AT, TMEM170B, CD109, RHBDD2, RPAIN, SUCLG1, NCAPG2, LOC339352, ALDH1A3, UBR2, AW444888,
TBC1D31, STON1, PBX3, TTLL7, DHDDS, SGPP1, MSX2, ZNF404, SPIN2B, WDR19, CEP83, C11orf71, LPCAT2, SAPCD1, CHMP4C, LYSMD2, SULT1A4, ZNF214, CXCL2, SEPSECS, LIN7C, DCP2, AI800998, NPHP1, PLD6,
LARP6, OCRL, HARS1, SEPTIN6, ZNG1A, PSEN2, LOC100506691, AI127738, TRIM33, MPC2, NAMPT, INA, DDX52, TAF1A, IQGAP2, TBC1D14, AI393725, PAX5, PCGF3, EMC2, BRD10, PPP1R15A, ALDH18A1, AA732944, GGNBP2,
CAPRIN1, HAS2, CALML4, UBE2G2, SELENOI, GCA, RAB24, LOC283788, CC2D1B, TTC17, SLC71A3P, PNP, PAFAH1B3, KLHDC2, PCMTD2, G3BP2, GADD45B, TRIM4, CCDC169, NRBP1, SDF4, SFR1, ACADL, SULT1A1, UBA6,
MRPL27, LOC100506161, IAH1, USP47, ATL2, ARPC5L, NMNAT1, NHLRC2, MSANTD4, EFCAB14, THAP6, ELMOD1, B3GLCT, SNRPD3, BE856980, SH3BP4, NXN, SEC31A, MCAM, C2orf72, W58255, IPO7, CEP131, SLC7A2, PLEKHA8,
LMNA, LAMTOR2, PRR3, TMEM97, PCBD2, CHDH, TEN1, SPHK1, MRPS18B, CAMKV, SEMA7A, GPATCH4, UQCR10, MCM2, MRPS10, GCSHP5, RBM3, AKR1A1, AI018793, TEX19, HMGXB4, MRPL23, ABLIM1, MST1L, L1CAM,
TMEM198, PYCR2, ARF6, NOTCH2, ELMOD2, PEX2, SYPL1, COLGALT1, RPRD1A, EPCAM, PTS, NDC1, UGGT2, GLG1, INTS3, CTSL, VSNL1, ATP10D, BF207870, AA760878, ST13, APPL2, CSRP2, ASTN2, ATP6V0E1,
SACM1L, YEATS2, ATP6V0C, DST, MADD, PIN4, TMEM219, ERLEC1, FCHO2, TERF2, LOC100506421, HLA-C, CHMP1B, CEP57, GAS5, CR2, SYTL4, PIP4K2A, SCAF4, SRSF10, PNRC2, OXNAD1, SLC41A2, LINC01138, EFTUD2,
RDM1, RAB10, PSMB7, AI129941, DERL3, DUSP22, TRO, ATP2C1, SOS1, TASOR, TMEM70, NONO, MAST2, IL18R1, HNRNPR, DDIT4, TYMS, SERGEF, ARHGDIA, SRSF3, DNAJC6, IFITM1, UGCG, EMC1, RPIA,
DDX56, ACTR6, ASB6, MTMR9, EFEMP1, FRMD5, ALDH7A1, CUTA, CHGA, AA195485, STAT2, EXOSC6, CDC27, ACTN2, SETD6, IFT25, BRD3OS, LSM4, RPS6KB1, CDK1, CLTB, ATG9A, AIRIM, DPP8, TRMT5,
AI821726, LOC100293160, SQSTM1, AKT2, BE825318, ZNRF3, AW779917, 228620_AT, GSKIP, RPUSD4, ZNF322, PPIL3, VPS25, STARD10, TUBGCP6, DMD, AI613089, CGNL1, NDUFB10, BTF3L4, AGTPBP1, YY1AP1, CAPZA2, ZBED8, STRADA,
CCDC50, LOC100133583, JAKMIP1, AGAP5, ITPRID2, AI672356, PHF6, ZFP91, AI670824, MCM7, AU157823, AA620926, 236336_AT, AW575863, EFHC1, ZBTB1, AI076018, EIF4G1, LMNB1, TOGARAM1, COA4, FRAT1, AKIRIN1, ERH, C1ORF134,
SUMO3, AL038092, CRYZL1, PDXK, ELAVL1, FAM53C, STOX2, CYB5R4, MOAP1, GOT1, LEMD3, AI821995, CA5BP1, GLB1L2, CHST14, HIGD2A, KLF4, SLC39A9, DEK, MDM4, TPGS2, B4GALT4, EMC3, GET4, CIRBP,
PHYKPL, AZI2, ZSCAN5A, IFRD1, SLC68A1, LINC00342, MLLT6, MIB2, CIB1, ANTKMT, EIF4G3, SHOX2, MKI67, RAB40B, UBXN4, USP54, DDX50, ARL4A, FBXO21, NUCLEOLIN, MAFG, HACL2, FANCD2, RABL6, CHMP3,
RAB29, USP44, MOSPD3, BPGM, AP1M1, B4GALT6, SLC37A3, MARK1, POLL, UPF2, LOC100506761, TMEM135, GPX3, TAF1B, FANCA, SGK3, EPG5, ZNF30, RAD52, C8orf82, BF246855, CYFIP2, NUBP2, UQCRC2, SORD

Study: GDS3730
